Organism: Homo sapiens
Source: Harmonizome dataset CMAP Signatures of Differentially Expressed Genes for Small Molecules
Set type: small molecule perturbation
Association: gene-small molecule associations by differential expression of gene following small molecule perturbation
Measurement: gene expression by microarray

Increased expression (100):
AASS, ACSL4, ADAM19, ADM, ALOX12, ALOX15B, AP5Z1, ARC, ATF3, ATF7IP, BLZF1, C22orf46P, CAVIN1, CCN2, CD58, CD6, CD70, CDC42BPA, CDH6, CDHR1, CLTB, COL6A3, COMP, CSGALNACT1, CTSZ,
CYP1A1, DDIT3, DDN, DLC1, DLX2, DPP4, DRP2, DSPP, EBF2, EFR3B, EGR1, ELN, EPM2A, F2RL2, FGB, FGF18, FGF20, FOS, FOSB, FOSL1, FOXL1, FSCN3, GABRA2, GABRP, GADD45A,
GAS7, GLIPR1, GRM1, GSTP1, H2AC4, HBEGF, HNRNPA1, HSF4, HSPA6, JUN, KHDRBS2, KSR1, LAT2, LGALS4, LHX1, LHX2, LLPH, MAFF, MAGOH2P, MEAK7, MID1, MIER2, MTRF1L, MUC2, NCR2,
NDRG2, NRG2, NTRK2, OSBP2, OSGIN2, PLAC1, PMAIP1, POU6F1, PPARA, RGS2, RND1, RPL10, RSPH14, S100A7, S100A8, SGCD, SLC30A1, SLC6A20, SLCO1B1, SPEF1, SPINK1, TAPBP, TMPRSS4, TSSK2, VIPR2

Decreased expression (100):
- UTP14C (UTP14C small subunit processome component)
- SNIP1 (Smad nuclear interacting protein 1)
- HPS5 (HPS5 biogenesis of lysosomal organelles complex 2 subunit 2)
- ARRB2 (arrestin beta 2)
- TULP4 (TUB like protein 4)
- TRIM66 (tripartite motif containing 66)
- CHKB (choline kinase beta)
- SLC26A2 (solute carrier family 26 member 2)
- RSBN1 (round spermatid basic protein 1)
- HECTD4 (HECT domain E3 ubiquitin protein ligase 4)
- FAM168B (family with sequence similarity 168 member B)
- ZNF562 (zinc finger protein 562)
- ADGRG6 (adhesion G protein-coupled receptor G6)
- SAV1 (salvador family WW domain containing protein 1)
- SIDT1 (SID1 transmembrane family member 1)
- SH3GLB2 (SH3 domain containing GRB2 like, endophilin B2)
- PISD (phosphatidylserine decarboxylase)
- NLK (nemo like kinase)
- TEDC2 (tubulin epsilon and delta complex 2)
- SETX (senataxin)
- CARD8 (caspase recruitment domain family member 8)
- EIF2S3 (eukaryotic translation initiation factor 2 subunit gamma)
- PCYOX1 (prenylcysteine oxidase 1)
- P2RX4 (purinergic receptor P2X 4)
- CCSER2 (coiled-coil serine rich protein 2)
- XPC (XPC complex subunit, DNA damage recognition and repair factor)
- TESK2 (testis associated actin remodelling kinase 2)
- ADAM15 (ADAM metallopeptidase domain 15)
- UTP20 (UTP20 small subunit processome component)
- TMEM183A (transmembrane protein 183A)
- NR1H2 (nuclear receptor subfamily 1 group H member 2)
- UBE2O (ubiquitin conjugating enzyme E2 O)
- PRKX (protein kinase cAMP-dependent X-linked catalytic subunit)
- PLEC (plectin)
- WDR37 (WD repeat domain 37)
- NINL (ninein like)
- KLF7 (KLF transcription factor 7)
- KATNBL1 (katanin regulatory subunit B1 like 1)
- LOC100272216
- NFAT5 (nuclear factor of activated T cells 5)
- DKFZP586I1420 (uncharacterized protein DKFZp586I1420)
- ZNF217 (zinc finger protein 217)
- GTF2H2B (general transcription factor IIH subunit 2B (pseudogene))
- ZNF7 (zinc finger protein 7)
- MORC4 (MORC family CW-type zinc finger 4)
- ZNF253 (zinc finger protein 253)
- MAP3K3 (mitogen-activated protein kinase kinase kinase 3)
- ERN2 (endoplasmic reticulum to nucleus signaling 2)
- MLLT3 (MLLT3 super elongation complex subunit)
- UNKL (unk like zinc finger)
- CLDND1 (claudin domain containing 1)
- MITF (melanocyte inducing transcription factor)
- SFMBT1 (Scm like with four mbt domains 1)
- FAM53B (family with sequence similarity 53 member B)
- USP21 (ubiquitin specific peptidase 21)
- ETAA1 (ETAA1 activator of ATR kinase)
- DYNC2H1 (dynein cytoplasmic 2 heavy chain 1)
- CHD8 (chromodomain helicase DNA binding protein 8)
- ANKS1A (ankyrin repeat and sterile alpha motif domain containing 1A)
- BPTF (bromodomain PHD finger transcription factor)
- FUZ (fuzzy planar cell polarity protein)
- OSGEPL1 (O-sialoglycoprotein endopeptidase like 1)
- KIAA0232 (KIAA0232)
- POLR1B (RNA polymerase I subunit B)
- KAT6B (lysine acetyltransferase 6B)
- CHST10 (carbohydrate sulfotransferase 10)
- SKA1 (spindle and kinetochore associated complex subunit 1)
- ANKRD11 (ankyrin repeat domain 11)
- SLC35H1 (solute carrier family 35 member H1)
- USP5 (ubiquitin specific peptidase 5)
- CTC1 (CST telomere replication complex component 1)
- FOXK2 (forkhead box K2)
- KLHL21 (kelch like family member 21)
- ZMYM3 (zinc finger MYM-type containing 3)
- XKR8 (XK related 8)
- ZNF280D (zinc finger protein 280D)
- WDR19 (WD repeat domain 19)
- ADCY6 (adenylate cyclase 6)
- FAM193A (family with sequence similarity 193 member A)
- TARS2 (threonyl-tRNA synthetase 2, mitochondrial)
- HELLS (helicase, lymphoid specific)
- SLC4A8 (solute carrier family 4 member 8)
- STX5 (syntaxin 5)
- IRF2BP1 (interferon regulatory factor 2 binding protein 1)
- ABCA5 (ATP binding cassette subfamily A member 5)
- TGFBRAP1 (transforming growth factor beta receptor associated protein 1)
- TANC2 (tetratricopeptide repeat, ankyrin repeat and coiled-coil containing 2)
- TRIM32 (tripartite motif containing 32)
- CLUHP3 (CLUH pseudogene 3)
- TM7SF3 (transmembrane 7 superfamily member 3)
- CCNJ (cyclin J)
- RUFY2 (RUN and FYVE domain containing 2)
- CBFA2T3 (CBFA2/RUNX1 partner transcriptional co-repressor 3)
- MAMLD1 (mastermind like domain containing 1)
- OTUD3 (OTU deubiquitinase 3)
- PEX26 (peroxisomal biogenesis factor 26)
- GIT1 (GIT ArfGAP 1)
- UBQLN4 (ubiquilin 4)
- RBM41 (RNA binding motif protein 41)
- DCAF10 (DDB1 and CUL4 associated factor 10)

Gene set: primaquine-4845
